Redirect Phagocytosis Non-Professional Phagocytes GSE89049 2
Homo sapiens, Enrichr library RNAseq Automatic GEO Signatures Human

Study: GSE89049
Set type: genes differentially expressed between conditions of a GEO RNA-seq study

Up-regulated or higher (250):
ABCA11P ABCB8 AC009237.8 AC009487.6 AC090094.1 AC145212.1 AC240274.1 AC241585.1 ACOX3 ADAMTSL5 ADCY10P1 AL022397.1 ALX1 ANKRD34A APOBEC3F APOM ARL6 ARL9 ARMC10 ARMH4 ASB1 ASPNAT ATL1 ATP6V1G2-DDX39B B3GALT4
B9D2 BBC3 BBLN BFSP1 C15orf61 C16orf95 C8orf76 CA5B CAMK4 CAPN12 CAVIN2 CAVIN4 CBX8 CC2D2A CCDC183 CCDC22 CCDC39 CCDC61 CCDC78 CCZ1B CDT1 CFAP184 CFAP44 CHFR CLDN15
CLGN CMYA5 CPTP CROCC CROCCP3 CRPPA CTD-2192J16.20 CTD-2554C21.2 CTXN1 CWF19L1 CX3CL1 CYP2J2 DASS-161H22.6 DNAAF4 DNAH7 DNAI3 DNASE1 DNMT3A DOK7 DYNLT2 EIF1AXP1 EMC2 ESPN FAIM FAM151B
FAM222B FBXW9 FLT4 FNTB FO538757.1 FREM1 GGACT GMPPA GNL1 GNRHR2 GOLGA6L9 GPHRB GS1-114I9.3 GTF2H2C GUCY1B1 GUSBP9 H2AC19 H4C11 H4C15 HDX HECTD2 HNRNPA1P10 HNRNPA1P16 HPDL HSD11B2
HSD17B3 HSD17B7P2 IFT122 KDM2B KDM4B KIF7 LA16C-306E5.2 LRAT LRCH4 MAGOHB MARCHF3 MCTS2 MKNK2 MRPL19 MSANTD3-TMEFF1 MTERF2 MUM1 NAPRT NDUFC2-KCTD14 NDUFV1 NEK5 NIPSNAP3B NPIPP1 NPRL3 NSFP1
NUDT7 NUDT8 OGFOD2 ORAI1 PADI1 PCDHA4 PCDHGA10 PFKL PHC1P1 PKD1P1 PLEKHG1 PLXNB3 PMF1-BGLAP POR POU5F2 PPIE PPP1R14A PPP1R2 PPP1R37 PPP1R3C PRELID3A PRKCZ PRRT2 PTK6 PYURF
RASA4 RASL11A RBP7 REP15 RFXANK RGPD5 RGS7 RHPN1 RITA1 RP11-1212A22.4 RP11-15K19.2 RP11-176H8.1 RP11-234B24.6 RP11-295K3.1 RP11-321N4.5 RP11-449H3.3 RP11-552F3.12 RP11-598P20.5 RP11-613M10.8 RP5-850E9.3 RPL12P16 RPS10-NUDT3 RPSAP53 RSAD1 RTL6
RUMY2 RUMY3 SCLY SCNN1D SENP3-EIF4A1 SH2B2 SH3BP2 SIM1 SLC16A10 SLC25A10 SMIM19 SOCS4 SPATA2 SPDYE2 SPDYE3 SPRTN SPSB2 SRSF7 STAG3L1 STAG3L4 STBD1 STEAP2 SUSD3 SWI5 SYS1-DBNDD2
TAB1 TANGO2 TBC1D12 TBC1D32 TCEAL7 TEDC1 TEKTIP1 TEX14 TFPT TGIF2-RAB5IF THNSL1 TMEM175 TMEM213 TMSB4Y TRDMT1 TSSK4 TTC7A TVP23C TVP23C-CDRT4 U2AF1 UBE2SP2 UBTD1 UPF2 USP20 VCF1
VN1R81P XAB2 XPA ZBED10P ZDHHC8 ZNF133 ZNF138 ZNF154 ZNF311 ZNF354C ZNF501 ZNF513 ZNF517 ZNF555 ZNF579 ZNF641 ZNF696 ZNF708 ZNF768 ZNF786 ZNF792 ZNF883 ZNF891 ZRSR2 ZSCAN16

Down-regulated or lower (250):
ABHD1, AC002398.9, AC006449.1, AC006449.2, AC023283.1, AC026348.1, AC083899.3, AC138969.4, ADGRA3, AGBL3, AL078584.1, AL513122.2, AL513412.1, AL513523.1, AL513523.2, ALAD, ALOX12, ANK1, ANKRD37, ANOS1, AP000295.9, ARHGAP28, ATF3, ATP6V1E2, BAG4,
BBOF1, BEND7, BLOC1S5-TXNDC5, BLTP2, BMAL1, BMS1P10, BSCL2, C1DP1, C2orf81, CBLB, CCDC50, CCDC7, CCT6A3P, CD1D, CD55, CDC14A, CDON, CEACAM5, CEP170P1, CFAP157, CFAP418, CFAP58, CHRFAM7A, CKLF, CNST,
CNTN1, COX10, CRAMP1, CTD-2132N18.3, CTD-2369P2.12, CXCL2, CXCL3, CYP3A5, DCAF12, DCTN6, DHFRP1, DKK1, DLG4, DNAJC12, DPYSL3, DUXAP9, EFCAB6, ENTREP1, ERCC3, EZH1, F8A1, FAM131C, FAM229A, FAM27B, FDXACB1,
FKBP9P1, FLRT1, FMC1, FOS, FOSB, GABRP, GAL3ST4, GLA, GLP2R, GPHRA, GTF2H2C_2, H2BC5, H4C14, HCFC2, HERC3, HHLA1, IFNGR2, IGSF5, IL16, IL32, IL33R, INAFM1, INO80B-WBP1, INSR, INTS7,
KIZ, KLF6, KLHL35, KLRD1, KRTCAP2, LMO4, LONRF1, LRRC34, LURAP1, LUZP6, MAD2L1BP, MAGIX, MAP4K3, MDM2, MED19, MMP24, MORC3, MTMR3, MTMR9, MUC20, MYB, MYLK3, NAV2, NCAM2, NCKAP5,
NDST2, NELFCD, NFKBIA, NFKBIZ, NIBAN3, NMNAT2, NOX1, NR3C1, NTAQ1, OASL, PALMD, PANX1, PAX6, PCNX2, PDXDC2P, PELI2, PET100, PGM5, PIGC, PMFBP1, POC1B-GALNT4, POLR2J2, POMZP3, PON3, PRICKLE2,
PRPSAP1, PRUNE1, PSTK, PTGER2, PTGES3L-AARSD1, PTGIS, RAB43, RMC1, RNF111, RNF125, RNF217, RP11-111K18.1, RP11-274B21.12, RP11-298I3.5, RP11-347C12.1, RP11-434D12.1, RP11-458D21.5, RP11-466H18.1, RP11-468E2.1, RP11-468E2.2, RP11-490H24.5, RP11-49K24.6, RP11-500M8.7, RP11-529K1.3, RP11-572P18.1,
RP11-651P23.4, RP11-762I7.5, RP11-848P1.9, RP11-849H4.2, RP13-1032I1.10, RP13-228J13.5, RPLP0P6, RPS7P1, RPSAP41, RUMY4, SDHAF4, SEC31A, SHPK, SIRAL1, SIX4, SLC12A6, SLC19A3, SLC25A28, SLC25A34, SLC25A42, SLC2A13, SLC6A6, SLCO4C1, SMIM3, SMIM8,
SNX9, SPATA6L, SPCS2P4, SPDYE16, SPOPL, SPRN, SREK1IP1, SRGAP2D, SRP54-AS1, ST20, ST6GAL1, ST6GALNAC1, STAG3L2, TBC1D22B, TBCCD1, TCAF1P1, TNFSF9, TP53BP2, TPP2, TRIM66, TUBGCP3, TUNAR, TYW2, UBE2Z, UGT1A6,
USP18, USP53, VKORC1, VNN1, WARS2, WBP1LP2, XAF1, XPO7, ZBTB43, ZFP1, ZKSCAN8, ZNF177, ZNF20, ZNF25, ZNF497, ZNF653, ZNF654, ZNF709, ZNF788P, ZNF8-ERVK3-1, ZNF815P, ZNF821, ZSCAN2, ZSWIM1, ZXDA
